Organism: Mus musculus (genes given as human orthologs)
Source: Harmonizome dataset RummaGEO Gene Perturbation Signatures
Set type: gene perturbation
Association: gene-gene perturbation associations by differential expression of genes across RNA-seq samples from NCBI GEO
Measurement: gene expression by RNA-seq

Increased expression (1097):
A4GALT AAK1 ABCA5 ABHD5 ABLIM1 ACADL ACAP3 ACAT1 ACLY ACO1 ACO2 ACSL3 ADAM10 ADAM12 ADAM23 ADAM33 ADAMTS1 ADAMTS4 ADAMTS5 ADAMTS9 ADAMTSL1 ADAMTSL3 ADD1 ADD3 ADGRA2
ADGRG6 ADGRL1 ADGRL3 ADH1C ADIPOR2 ADM ADPRS AGGF1 AGTR2 AIDA AIG1 AK1 AKAP12 ALDH18A1 ALDH1L2 ALOX12B ALX1 ALX4 ANAPC11 ANGPT1 ANGPT2 ANKFY1 ANKRD44 ANPEP ANTXR1
ANXA2 ANXA6 AOX1 APRT AQP1 ARAP1 ARF1 ARHGAP1 ARHGDIB ARHGEF25 ARL8B ARMCX3 ARPC1B ARPIN ARSA ARSI ART3 ARTN ASAH1 ASPM ASS1 ATAD2 ATF1 ATF5 ATP12A
ATP5F1A ATP5IF1 ATP5MG ATP8A1 ATP8B2 ATRAID ATXN7L3B AURKB AVPR1A B3GNT9 BCAT1 BCAT2 BCHE BDH1 BEX2 BHLHE40 BICC1 BIRC5 BLMH BLOC1S1 BMF BMP3 BMP5 BOC BOLA1
BRIP1 BRK1 BTBD2 BUB1 BZW2 C12orf57 C1orf198 C1QTNF3 C1QTNF6 CA4 CACNA1G CANT1 CAPN6 CAPNS1 CASP9 CAVIN1 CBX6 CCAR2 CCDC187 CCDC22 CCDC3 CCDC90B CCL2 CCN3 CCN4
CCNB1 CCNB2 CCND2 CD248 CD34 CD63 CD81 CDC23 CDC25B CDC7 CDH11 CDH3 CDH6 CDK2AP2 CDK4 CDKN1C CDO1 CDON CDR2L CDV3 CEMIP CENPA CENPE CENPI CENPK
CEP55 CFAP144 CFH CHCHD1 CHD3 CHODL CHST11 CHST8 CIAPIN1 CIT CKAP2L CKB CKS1B CLCN5 CLDN2 CLDN4 CLEC14A CLIC5 CLMP CLN5 CLTC CLU CMKLR1 CMTM3 CNN2
CNPY2 COA5 COL11A1 COL14A1 COL1A2 COL24A1 COL27A1 COL4A1 COL4A2 COL5A3 COL6A1 COL6A2 COL6A3 COL8A1 COL8A2 COLEC12 COPE COPG1 COPZ1 COPZ2 COQ2 CORO1B COX16 COX7C COX8A
CP CPD CPED1 CPM CPNE3 CPT1A CPXM1 CRABP1 CRABP2 CREB3L1 CRELD1 CRELD2 CRISPLD2 CSF1 CSGALNACT1 CSPG4 CSPG5 CSTB CTDSP2 CTHRC1 CTNNB1 CTSK CTXND1 CWH43 CXCL12
CYB5B CYGB CYP51A1 CYP7B1 DACT1 DACT3 DAPK1 DAZAP2 DBI DCHS1 DCLK1 DCN DDAH2 DDX39B DENND4A DGCR2 DGKA DHCR24 DHCR7 DHDDS DHRS1 DHRS2 DHRS7 DIRAS2 DIS3L2
DKK2 DLG1 DLGAP5 DLK1 DNAJC14 DNM1 DNMT3A DOLPP1 DPEP1 DUSP11 DUSP26 ECH1 EDA2R EDEM1 EDF1 EDNRA EEF1B2 EEF1D EEF1G EEF2 EEF2K EFEMP1 EFS EGFL6 EIF1B
EIF3I EIF4B EIF4EBP2 EIF4G3 ELOVL5 ELOVL6 EMILIN1 EMILIN2 EML4 EMP1 EMP2 EMP3 ENDOU ENO2 ENO3 ENPEP ENPP2 ENPP3 EPHA3 EPHA7 EPHB2 EPHX1 ERG28 ERO1A ERRFI1
ESCO2 ESYT1 ETNK1 EVA1B EXOC4 FABP3 FADS1 FADS2 FAM114A1 FAM171A1 FAM171B FAM43A FAM76A FANCI FAP FASTK FAT3 FAU FBLN1 FBLN5 FBN1 FBN2 FBXL7 FBXO21 FBXW9
FDFT1 FDPS FECH FGF2 FGL2 FIBIN FKBP2 FKBP4 FLOT1 FMNL2 FNIP2 FOXM1 FRAS1 FREM1 FRZB FSTL1 FUCA2 FURIN FXYD6 FZD1 FZD2 FZD4 GAA GABARAP GABARAPL1
GALE GALNT17 GALNT4 GANAB GAS1 GAS2 GAS6 GASK1B GCAT GDF6 GDPD5 GFPT2 GFRA1 GGCX GGT5 GHRL GHSR GLIPR2 GLS GLT8D1 GMPPB GNAO1 GNG2 GNG4 GNG8
GPAM GPC3 GPR50 GPRC5C GPSM1 GPSM2 GPX3 GREM2 GRIA1 GRK6 GRN GRP GSTO1 GTF2I GULP1 GXYLT2 GYG1 H1-0 H1-2 H6PD HAND2 HAUS5 HCFC1R1 HCFC2 HDAC11
HDAC3 HELLS HERC1 HEXA HEXIM1 HGF HHIP HINT1 HJURP HMBS HMCN1 HMGCR HMGCS1 HNRNPUL2 HOXB9 HP1BP3 HS6ST1 HSD11B2 HSD17B1 HSD17B10 HSD17B7 HSPA5 HSPB1 HSPB7 HTRA1
HTRA3 HVCN1 IDH1 IDH2 IDI1 IDO1 IDUA IFI30 IFNGR2 IFNLR1 IGDCC4 IGF1 IGF2 IGF2BP3 IGFBP3 IGFBP4 IGFBP5 IGSF10 IL11RA IL17RD IL1RN IL36R IL6ST ILK INHBB
INSIG1 IQGAP3 IRAK1 IRX1 ISLR ISLR2 ISOC1 ITGA11 ITGA6 ITGB3 ITGB5 ITGBL1 ITM2A ITPRIPL1 JADE1 JAM2 JPT2 KANK2 KANK4 KBTBD7 KCNAB1 KCND2 KCNK1 KCNS1 KCTD10
KCTD12 KDELR1 KDM1A KHSRP KIAA0513 KIF11 KIF15 KIF1A KIF21B KIF22 KIF26A KIF26B KIF2C KIF4A KIRREL1 KLF13 KLF14 KLF6 KLHDC7A KNTC1 KPTN KRTCAP2 L3HYPDH LAMA1 LAMA4
LAMB1 LAMC2 LAMP2 LAMTOR1 LAPTM4A LASP1 LBH LBP LDB2 LDLR LEMD2 LGALS1 LGALS3 LGALSL LGI2 LGR4 LGR5 LGR6 LHFPL2 LHX3 LIG1 LIMA1 LIPG LIX1L LMAN1
LMNA LMO7 LOC728392 LOXL1 LPAR4 LPCAT3 LPL LRFN4 LRRC15 LRRC17 LRRC32 LRRC40 LRRN3 LSP1 LSS LTBR LUM LYPD3 MAB21L2 MACROH2A2 MAD2L1 MAFB MAGED1 MAGED2 MAMDC2
MAN2A2 MAP10 MAP1B MARCKS MASTL MATN2 MATN3 MB MBTPS1 MCM2 MCM3 MCM5 MCRIP1 MDK MDP1 MED12L MEDAG MEGF10 MEGF6 MEIS1 MEIS2 MELK MEN1 MEOX1 MEST
MFAP2 MFAP4 MGP MGST1 MIA3 MIF MIS18A MKI67 MLEC MMAB MME MMP11 MMP13 MMP14 MMP2 MN1 MND1 MOGS MPP1 MPZL1 MRC2 MRPL42 MRPS35 MSMO1 MTMR4
MTMR6 MTNR1B MVD MXD4 MXRA7 MYDGF MYG1 MYL6 MYLIP MYLK NAA30 NAB1 NAB2 NAGA NAGK NATD1 NAV1 NCALD NCAM1 NCAPD2 NCAPG NCBP2AS2 NCKAP1 NDC80 NDRG1
NDST1 NEK6 NEK8 NELL2 NEURL1 NFATC4 NFE2L1 NFIB NGLY1 NHSL2 NIBAN1 NID1 NID2 NKD1 NKD2 NKX3-1 NONO NPTX1 NRBF2 NRBP2 NREP NRK NRP2 NSA2 NSDHL
NTRK2 NUDT4 NUF2 NUP107 NUSAP1 OAF OBSL1 OCRL OLFML2B OLFML3 ORAI3 OTOP2 P2RX4 P2RX6 P3H1 P4HB PABIR2 PAFAH1B3 PALM PAMR1 PANK3 PAPPA PAPSS1 PAQR4 PARP3
PARVA PAX1 PBRM1 PBX1 PCBP1 PCDHGA12 PCDHGC3 PCLAF PCMTD1 PCOLCE PCSK5 PCSK9 PDGFRA PDGFRB PDHA1 PDIA5 PDIA6 PDK1 PDXK PEX19 PFKP PGM5 PGP PGPEP1 PHACTR2
PHF19 PHYHD1 PI15 PIANP PIGC PIGK PIK3R1 PIK3R2 PIMREG PIP4K2C PJA1 PKD2 PLAC9 PLAGL1 PLEKHF1 PLK1 PLOD1 PLOD2 PLP2 PLPP5 PLXNA2 PMF1 PMVK PNRC2 PODN
POFUT4 POLD1 POLD4 POLE POLM POLQ POSTN PPIB PPM1L PPP1CA PPP1R3B PPP1R9B PPT2 PRCP PRELP PREX1 PRICKLE1 PRKD3 PRKG2 PRR5 PRRC1 PRRG3 PRRX1 PRSS23 PRSS35
PTEN PTGFRN PTGIR PTN PTOV1 PTPN9 PTPRB PXYLP1 PYGB QSOX2 RAB1A RAB22A RAB27A RAB8A RAB9A RACGAP1 RACK1 RAD51AP1 RAI14 RARG RASL11B RBMS3 RBP4 RCAN3 RCN1
RCN3 RECK RENBP RERG RESF1 REX1BD RFC5 RGCC RGS2 RGS4 RHOA RHOQ RILPL1 RIN2 RMND5A RNF115 RNF141 RNF19B RNF26 RNH1 RNPS1 ROBO1 ROBO2 RPL10 RPL11
RPL12 RPL13A RPL15 RPL17 RPL18 RPL18A RPL19 RPL21 RPL22 RPL22L1 RPL23 RPL26 RPL27 RPL29 RPL3 RPL31 RPL32 RPL34 RPL35A RPL36A RPL37A RPL38 RPL39 RPL4 RPL41
RPL6 RPL7 RPL8 RPL9 RPLP0 RPLP1 RPLP2 RPN1 RPS10 RPS14 RPS15 RPS15A RPS16 RPS17 RPS18 RPS19 RPS20 RPS21 RPS23 RPS24 RPS26 RPS28 RPS29 RPS3 RPS3A
RPS4X RPS5 RPS6KB1 RPS7 RPS8 RPS9 RPSA RRAGC RRAS RSPO2 RTL3 RUFY4 RXFP1 S100A10 S100A6 S1PR2 S1PR3 SACK1D SARS1 SC5D SCAMP5 SCARA3 SCARA5 SCARB2 SCRN1
SDR39U1 SEC11A SEC23A SEC24C SEC24D SEC31A SEC61G SEL1L SELENOK SEMA3A SEMA5A SEPTIN11 SEPTIN6 SEPTIN9 SERF2 SERHL2 SERPINF1 SERPING1 SERPINH1 SERTAD4 SESN3 SFRP1 SFRP2 SFRP5 SFXN2
SGCB SH2D4A SH3BP5 SH3GL1 SHC1 SHISA2 SIM1 SIM2 SKIC2 SLC16A1 SLC16A2 SLC17A6 SLC18A1 SLC1A3 SLC1A5 SLC22A17 SLC25A1 SLC25A12 SLC25A4 SLC25A44 SLC25A5 SLC27A3 SLC27A6 SLC29A1 SLC35B4
SLC35H1 SLC37A3 SLC38A4 SLC40A1 SLC50A1 SLC66A3 SLC6A2 SLC7A3 SLC7A5 SLC9A9 SLIT3 SMAD2 SMOC1 SMOC2 SND1 SNED1 SNX8 SNX9 SOAT1 SOCS2 SORCS2 SOSTDC1 SOX5 SOX9 SPAG7
SPARCL1 SPATA18 SPATS2L SPC24 SPC25 SPP1 SPPL2A SPRY1 SQLE SREBF2 SRGAP1 SRM SRP68 SRPX SRPX2 SSPN SSR3 ST3GAL6 ST6GALNAC6 STARD4 STARD9 STIMATE STING1 STK38 STMN2
STN1 STUB1 SUMF1 SURF4 SYNPO SYT13 TAF6 TAPBP TBC1D2B TBX22 TCEAL9 TCF12 TCF19 TCF7L2 TECR TEF TENM3 TGFB1 TGFB1I1 TGFB3 TGFBI TGFBR3 THBD THBS2 THBS4
THNSL2 THSD4 THY1 TIMM17B TIMP3 TINAGL1 TKFC TLE2 TLE3 TMED1 TMEM107 TMEM119 TMEM176A TMEM176B TMEM179B TMEM256 TMEM26 TMEM43 TMEM44 TMEM47 TMEM50A TMEM51 TMEM64 TMSB10 TNC
TNFAIP6 TNKS2 TNMD TNRC18 TNS1 TNS3 TOM1L2 TOP2A TP53BP2 TPBG TPMT TPPP3 TPRG1L TRAM1 TRAPPC1 TRAPPC6A TRH TRHDE TRIB3 TRIL TRIM35 TROAP TRPT1 TSC22D1 TSHZ2
TSPAN11 TSPAN4 TTI1 TTPAL TTYH3 TUBA1A TUBB TUBB2A TVP23B TWIST2 TXNIP UBE2C UBE2V1 UHRF1 UNK USE1 VAMP3 VASH2 VASP VAT1L VCAM1 VCAN VDAC1 VEGFB VEGFD
VKORC1L1 VPS26C WDHD1 WDR11 WDR82 WNT16 WNT9A XBP1 XXYLT1 ZC3H7B ZCCHC24 ZCCHC3 ZDHHC8 ZFAND2B ZFHX4 ZFP36L1 ZFTA ZNF395 ZNF467 ZNF512B ZNF672 ZNF827

Decreased expression (985):
AARD, ABCC1, ABL2, ACAD11, ACADVL, ACER3, ACIN1, ACTN1, ACTN4, ACVR1, ADAM15, ADAM8, ADAMTS2, ADAT3, ADGRB1, ADGRB2, ADGRE1, ADGRG2, AGAP1, AGPAT4, AGPS, AHSA1, AK9, AKTIP, ALCAM,
ALS2, ANAPC7, ANG, ANKRD10, ANKRD11, ANKRD13C, ANKS1B, ANO6, APEX2, APLP1, APP, APPBP2, AQR, ARFIP2, ARHGAP17, ARHGAP21, ARHGAP23, ARHGAP27, ARHGAP32, ARHGAP35, ARHGEF28, ARHGEF7, ARID1A, ARID5A, ARK2N,
ARL2BP, ARL4A, ARMC9, ASAP2, ASCC2, ASRGL1, ASXL1, ATG13, ATOSB, ATP11B, ATP11C, ATP1A1, ATP2A2, ATP2B1, ATP6AP1, ATP6V0E2, ATP6V1H, ATR, ATXN1, ATXN2, ATXN3, AZIN1, BAK1, BAP1, BBS4,
BCAP31, BCL2, BCOR, BDNF, BICD2, BLTP3B, BLZF1, BMI1, BMP4, BMS1, BNIP3L, BOD1L1, BPNT1, BRAF, BRPF1, BRPF3, BSDC1, BSG, BTAF1, BTG2, C11orf52, C1QB, C1QC, C2CD3, C5orf15,
C5orf34, C6orf62, CA2, CACNA1C, CAMSAP1, CAPG, CAPRIN1, CARHSP1, CASP3, CAST, CAV1, CAV2, CBFB, CBL, CBX2, CCDC137, CCDC148, CCDC157, CCDC171, CCDC181, CCDC39, CCDC40, CCDC50, CCDC88A, CCDC88C,
CCN2, CCNC, CCNE1, CCNE2, CCNO, CCR1, CCSER2, CD151, CD2AP, CD320, CD44, CD68, CD84, CDC20B, CDC42BPA, CDC42BPG, CDH13, CDK17, CDK5RAP2, CDKN1A, CDSN, CDYL, CEBPE, CEBPZ, CELF4,
CENPP, CEP104, CEP120, CEP250, CEP295, CEP76, CEP97, CFAP100, CFAP126, CFAP298, CFAP300, CFAP44, CFAP91, CFTR, CGNL1, CHAC1, CHD1, CHD6, CHERP, CHIC2, CHMP4C, CHUK, CIAO1, CISD3, CLASP1,
CLCF1, CLIC4, CLPTM1, CMIP, CNTFR, CNTRL, CNTROB, COBLL1, COL4A5, CPA4, CPE, CPT1C, CRACD, CREM, CRIP2, CRIPT, CRLF1, CSF1R, CSF3R, CSNK1E, CSNK2B, CTBP2, CTH, CTNNA1, CTNNBIP1,
CTNND2, CTPS1, CTSF, CTSH, CTSS, CTTNBP2NL, CUX1, CWC22, CYBB, CYFIP2, CYLD, CYP26B1, DAW1, DDO, DDX17, DDX46, DEK, DENND2A, DENND5B, DGKE, DGKZ, DGLUCY, DHX37, DHX38, DIAPH1,
DIPK1A, DIPK2A, DIS3, DLC1, DLG3, DMKN, DNAAF5, DNAH5, DNAI4, DNAJB4, DNAJC11, DNAJC3, DOC2B, DOCK10, DOCK11, DOCK2, DOT1L, DPY19L3, DRAM1, DRC1, DRC9, DSPP, DST, DUSP1, DUSP10,
DUSP14, DYNLT2, DYRK1A, DZIP1L, E2F4, E2F6, E2F7, E2F8, EBI3, ECM1, EDC4, EFCAB8, EFHC1, EFTUD2, EGFR, ELAVL1, ELF2, ELK3, ELL, ELMO2, EML1, ENAH, ENO4, ENOPH1, EPB41L4B,
EPC1, EPHA2, EPN3, ERCC1, ERCC3, EREG, ETS1, EVA1A, EXOC2, EXOG, EXT1, F12, FADS3, FAF1, FAM107B, FAM111A, FAM13B, FAM161B, FAM167A, FAM227A, FAT1, FBXL12, FBXO34, FBXO45, FCER1G,
FCHSD2, FCRL2, FERMT3, FGD1, FGFR1, FHL1, FILIP1, FITM2, FKBP5, FKBP9, FLNC, FLOT2, FLRT1, FLYWCH1, FOXG1, FOXJ1, FRMPD3, FRYL, FSTL3, FTSJ3, FUBP1, FUCA1, FXR1, FXR2, FZD5,
G6PD, GAB2, GABRA5, GADD45B, GALNT1, GALNT16, GAS2L1, GCLC, GDA, GFOD2, GJA1, GLCE, GLI3, GLUD1, GLUL, GM2A, GMPS, GNA12, GNL2, GOLIM4, GOT2, GPC1, GPHN, GPR137B, GPRC5A,
GPT, GPX1, GRAMD1A, GRB2, GRIN2C, GRK5, GSS, GTF2F1, GTF2F2, GTF2IRD1, GTF3C1, H3-3A, HBEGF, HCN1, HDAC8, HDGFL2, HEATR1, HEPH, HERC2, HERC3, HIPK1, HIPK3, HIVEP1, HMGA1, HMGB3,
HNRNPD, HNRNPLL, HNRNPU, HOATZ, HOOK1, HPGDS, HPRT1, HRAS, HS6ST2, HSBP1, HSPA4L, HSPBP1, HYAL1, HYLS1, IFFO1, IFT122, IFT172, IFT22, IGF2BP1, INPP4B, IPO5, IPO9, IQCF5, IQGAP1, IQGAP2,
IQUB, IRS1, IRX5, ITGAM, ITGB2, ITIH2, ITM2C, ITSN2, JADE3, JAG2, JCAD, JMJD1C, JPH2, JUN, KANSL3, KATNAL2, KATNIP, KBTBD2, KBTBD4, KCNJ15, KCNQ3, KCTD1, KCTD15, KCTD3, KDM2B,
KDM3A, KDSR, KIAA0586, KIAA1549L, KIAA1671, KIF13A, KIF13B, KIF1B, KIF27, KIF2A, KIF3B, KIF9, KIFC3, KLF9, KLHDC3, KLHL40, KLHL5, KNOP1, KPNA1, KREMEN1, KTN1, LAMA3, LAMA5, LARP7, LAS1L,
LCP1, LDB1, LHX2, LIN7C, LMBRD2, LMO4, LMOD2, LONRF3, LPCAT4, LPIN2, LPIN3, LRP12, LRP6, LRRC51, LRRC57, LRRC75B, LRRC8C, LRRFIP1, LRRFIP2, LRWD1, LUC7L3, LUZP1, LZTS3, MACF1, MAFF,
MAGI3, MAK16, MAN1B1, MAN2B1, MAN2B2, MAP2, MAP9, MAPK15, MAPK6, MAPKBP1, MAPRE3, MAST2, MAST4, MAT2A, MBD1, MBD2, MBNL1, MCM3AP, MDM2, MDN1, ME1, ME2, MED1, MED8, MEGF9,
MEMO1, METTL16, METTL27, METTL6, MFGE8, MFSD6, MGAT5B, MICALL1, MINDY4, MORN3, MORN5, MPI, MPRIP, MR1, MRC1, MRGBP, MRTFA, MS4A7, MSN, MSR1, MTCL2, MTF2, MTR, MYB, MYBBP1A,
MYCBP2, MYH11, MYO10, MYO19, MYO1F, MYO5A, MYO9B, MYOF, NABP1, NAV2, NBEAL1, NCF4, NCKAP1L, NCS1, NECAB1, NECTIN3, NECTIN4, NEDD4L, NEK11, NETO2, NEU3, NEXMIF, NF1, NFE2L2, NFIL3,
NFYB, NGF, NHERF1, NIBAN2, NICN1, NIFK, NINL, NIPBL, NKAPD1, NOC4L, NOL10, NOL4L, NOL9, NOP2, NOTCH1, NOVA1, NPC1, NPLOC4, NPNT, NRDC, NRIP1, NRP1, NSD2, NSD3, NT5DC3,
NUCB2, NUDC, NUMA1, OAZ2, ODAD3, ODC1, OSBPL5, OSBPL6, OSER1, OSGIN2, OTUD1, OTUD4, P2RY1, PA2G4, PACS1, PAK6, PARD3, PASK, PBXIP1, PCDHGC5, PCGF5, PCNX1, PCSK6, PCYOX1L, PDE5A,
PDE8A, PDGFA, PDLIM1, PDS5A, PEBP1, PELI1, PENK, PER1, PERP, PHF10, PHF3, PHLDB1, PHLPP1, PHTF1, PI4K2B, PIDD1, PIEZO1, PIGM, PIK3AP1, PIK3CB, PIM2, PIP4K2A, PITPNM2, PITX1, PKM,
PKP1, PKP4, PLA2R1, PLCB4, PLCE1, PLCG2, PLCH2, PLCL2, PLD4, PLEK, PLEKHA3, PLEKHM3, PLXNA4, PLXNB2, PMM2, PNN, PNO1, POC5, POLK, POLR1A, PON2, PON3, PPM1B, PPP1R12C, PPP1R13L,
PPP1R15A, PPP1R16A, PPP2R2C, PPP2R5D, PPP4R1, PREP, PRKCE, PRKCI, PRKD1, PROCR, PROS1, PRPF40A, PRPF40B, PRPF8, PRRC2C, PSMB6, PSMD8, PSTPIP1, PTCHD4, PTGES3, PTK2, PTK2B, PTMA, PTPN1, PTPN12,
PTPN14, PTPN21, PTPRE, PTPRF, PTPRK, PTPRM, PTPRN, QKI, QSER1, QSOX1, QTRT2, R3HDM1, RAB23, RAB31, RAB32, RAB3IP, RAB8B, RABGAP1L, RABGEF1, RAC2, RAD54L2, RANBP10, RANBP2, RAP1GAP2, RAP1GDS1,
RAPGEF1, RAPGEF2, RAPH1, RARS1, RASAL2, RASL11A, RASSF1, RB1, RBL2, RBM33, RBMS1, RBPMS2, RC3H1, RCAN1, RDX, REV3L, REXO2, RFLNB, RFX2, RHBDD2, RHOD, RICTOR, RIN1, RNASE12, RNASE4,
RNF11, RNF19A, RNF38, RNF6, RNPEP, ROCK2, RPGRIP1L, RPRM, RRM1, RRM2, RRP12, RSBN1, RTF2, RTN3, RUNX3, RUSC2, RUVBL2, SACS, SAP30BP, SATB1, SBDS, SBF1, SBSN, SCAF4, SCN3B,
SCRIB, SCYL2, SDC1, SDK1, SEC14L1, SEC23B, SEC24B, SEC63, SECISBP2L, SEMA3B, SEMA3C, SEMA6B, SENP2, SENP3, SERINC3, SERPINB10, SERPINE2, SETD1A, SETD2, SF3B1, SFMBT1, SGK1, SGK3, SH2D7, SH3PXD2B,
SH3RF1, SHISA8, SIGLEC1, SIK1, SIMC1, SIN3B, SIPA1L1, SIRAL1, SIRPA, SLBP, SLC10A7, SLC12A4, SLC1A6, SLC20A1, SLC20A2, SLC25A3, SLC30A4, SLC35D1, SLC35E1, SLC35E4, SLC39A6, SLC43A2, SLC44A1, SLC4A8, SLC5A8,
SLC66A2, SLC67A1, SLC7A1, SLC7A6, SLC8A1, SLCO4A1, SLF1, SLITRK6, SLMAP, SLTM, SLU7, SMAD4, SMAD7, SMARCA4, SMS, SNAPC4, SNRNP200, SNW1, SNX7, SOD3, SOX11, SPATA45, SPATA6, SPEN, SPI1,
SPINK2, SPINK5, SPINT2, SPPL2B, SPRTN, SQOR, SRC, SRRT, SRSF10, SRSF11, SSBP2, SSBP3, SSX2IP, STAG2, STEAP2, STIP1, STK11, STK16, STK35, STOM, STON2, STOX1, STRBP, STXBP4, SULT1B1,
SUPT5H, SUPT6H, SUZ12, SYK, SYMPK, SYNE1, TACC1, TAF1A, TAGLN2, TANC2, TAOK1, TATDN2, TAX1BP1, TBC1D9, TBL1XR1, TCF20, TCHH, TCP1, TCTN2, TENT5A, TEX30, TFIP11, TGIF1, THAP4, THOC7,
THSD7A, TIAM2, TJP1, TJP2, TLK2, TMBIM4, TMEM131, TMEM132A, TMEM184C, TMEM185A, TMEM245, TMEM253, TMTC3, TMX2, TNFAIP1, TNFRSF12A, TNFRSF1B, TNRC6B, TP73, TPD52, TPGS2, TPR, TRA2A, TRAF3, TRAF3IP2,
TRAK1, TRAPPC11, TRIM28, TRIM37, TRIM59, TRIM7, TRIP12, TSHZ1, TSLIG3B, TSPAN2, TTC9, TTLL1, TTLL12, TULP3, TULP4, TUSC3, TWSG1, TXNDC15, TXNDC17, TXNRD1, TYROBP, UBE2E3, UBE2R2, UBXN2A, UGGT1,
UGP2, UGT8, ULBP1, ULK1, UNC13B, URB2, USP19, USP24, USP32, USP34, USP45, USP47, USP48, USP6NL, UTP4, UTRN, VAV2, VEGFA, VEGFC, VIPR1, VOPP1, VPS37B, VWA3A, WDR12, WDR41,
WDR73, WDR77, WIPI2, WLS, WNT4, WRAP73, WTIP, XK, YAP1, YBX1, YPEL5, YWHAE, YWHAH, ZBTB1, ZBTB18, ZBTB21, ZC3H12C, ZC3H7A, ZEB2, ZFAND2A, ZFYVE1, ZMIZ1, ZMPSTE24, ZNF106, ZNF207,
ZNF219, ZNF335, ZNF382, ZNF385A, ZNF592, ZNF644, ZNF653, ZNF704, ZSCAN29, ZSWIM4

Gene list: GSE235682_1_v_0_rbl2_mouse
mci e2f4vp16 mef cell line mouse embryonic fibroblasts control mcidas overexpression day 4 vs sirbl2 mci mef cell line mouse embryonic fibroblasts mcidas overexpression day 4 (RummaGEO, )
Study: GSE235682
Link: https://rummageo.com/term-search?q=GSE235682
